Organism: Homo sapiens
Source: Enrichr library Sciplex Drug Perturbation Signatures 2025
Set type: genes differentially expressed after treatment with a drug or compound
Resource: https://jaspar.elixir.no/

Up-regulated or higher (496):
ABCC5, ACOX1, ACTN4, ACTR2, ADAMTS19, ADCY1, ADGRG1, ADRA2C, AFF1, AFG3L2, AGPAT3, AK1, AKAP8, AKIRIN1, ALCAM, ALG8, ANK3, ANKAR, ANKRD26, ANKS1B, ANXA3, ANXA7, AOPEP, AP2A1, AP3M1,
ARF4, ARFGEF1, ARHGAP35, ARHGAP5, ARHGEF28, ARID2, ARIH1, ARL3, ARMC9, ASF1B, ASH2L, ATOSA, ATP6V0B, ATP6V1A, ATXN2, B3GALNT1, B4GALT1, BAG3, BARD1, BASP1, BAZ2A, BBS7, BCAR3, BCAS3, BCKDHB,
BCL2L1, BIRC6, BMPR2, BSG, BTBD9, BUD23, CACNG4, CAPN7, CARHSP1, CASD1, CCDC12, CCDC150, CCDC47, CCDC6, CCSER1, CCT2, CCT4, CD44, CD59, CD9, CDC42BPA, CDK5RAP1, CELF1, CELSR2, CEMIP2,
CERS4, CERS6, CFAP161, CHCHD3, CHFR, CHORDC1, CHRNA5, CLASP2, CLDN4, CLIC4, CLOCK, CLTB, CNKSR3, COA1, COX10, CPA6, CPEB2, CRTC1, CRY1, CRY2, CSAD, CSK, CSPP1, CSRP1, CTBP2,
CTNNA3, CTSD, CUX1, DAG1, DAPK3, DCDC2, DCPH1, DCTN2, DEAF1, DHCR7, DHTKD1, DIAPH2, DLC1, DNAAF9, DNAJB6, DNAJC1, DPM1, DPP8, DRAM1, DSTN, DTNA, DTWD2, DUSP5, EAPP, EDA,
EEF1A2, EEIG1, EIF2B3, EIF4G3, ELAPOR1, ELOF1, ELOVL2, EML5, EPHX1, EPS8L2, ERBB4, ESPN, ESR1, ETFA, EXOC5, EXT1, EZR, FAF2, FAM107B, FAM13B, FAM234A, FAM91A1, FANCA, FARS2, FBH1,
FDPS, FERMT2, FGF12, FHIT, FIGN, FLNB, FN1, FRMD3, FUT8, FXYD3, FZR1, GABPB1, GAN, GDNF, GMDS, GMNN, GNB1, GNGT1, GNS, GOLM2, GPATCH2L, GPC6, GPR107, GPRC5A, GREB1L,
GRHL2, GTF3C2, H2AC6, H2BC21, H2BC5, HADHB, HECW2, HERC4, HIF1A, HLA-E, HS6ST3, HSF1, HSPA9, HSPH1, IFI27, IFI6, IGFBP4, IGFBP5, INTS6, IP6K2, IRS2, ITGB5, ITPKC, KANSL1, KAZN,
KDELR2, KDM2A, KDM6A, KHDC4, KIAA1328, KLHDC10, KNTC1, KPNA4, KRI1, KRT13, KRT18, KRT19, KRT8, LAPTM4B, LARGE1, LARP4B, LDLR, LDLRAD4, LGALS12, LGALS3BP, LITAF, LLGL2, LMBR1, LMNA, LMX1B,
LOC112694756, LPCAT3, LRBA, LRP10, LRP11, LRP12, LRP1B, LTAP1, LURAP1L, MACROD2, MAD1L1, MALRD1, MAP3K1, MAPK14, MARCHF3, MBOAT1, MBOAT2, MCM4, MDGA2, METTL16, MICALL2, MIPOL1, MLF1, MLPH, MROH1,
MSI2, MTG2, MVD, MYH14, MYH9, MYO1E, MYOF, N4BP2L2, NAA25, NBEA, NCEH1, NCOA1, NDUFV3, NEDD8, NEK7, NFE2L2, NHSL3, NINJ1, NKTR, NPEPPS, NPLOC4, NQO1, NR4A1, NR6A1, NRBP1,
NRF1, NRG3, NSMCE2, NUP107, OLA1, OPHN1, OSBPL2, OSGIN2, OSTM1, P2RX4, PACS1, PARD6B, PARVA, PAWR, PCDHB16, PCMTD1, PCNT, PCYOX1, PDE8A, PDPR, PDSS2, PDZRN3, PEAK1, PHACTR2, PHLDB3,
PIKFYVE, PITPNA, PKIB, PKM, PKP4, PLCG1, PLCXD3, PLOD2, PLXDC2, PLXNB2, PNN, PNPLA8, POLA1, POLA2, PPM1D, PPP1CA, PPP1R12B, PPP1R13B, PPP3CA, PPP6R2, PRAG1, PRKD2, PRPF4, PRUNE1, PRXL2A,
PSD4, PSMB5, PSMD6, PSME1, PSMG2, PSPC1, PTK2, PTMS, PTPN2, PTPRK, QRICH1, R3HDM1, RAB11FIP3, RABEP1, RABGEF1, RAD23B, RAD51B, RAD9A, RALGAPA1, RANBP2, RAPH1, RARS1, RASSF8, RBM23, RBM33,
RERE, RFC3, RGS6, RHEB, RHOBTB3, RNASE3, RNF19A, RNLS, RPL30, RPL7, RPLP2, RPRD1A, RPS11, RSRP1, RTN3, SAMD12, SCD, SCFD2, SCRN1, SCUBE2, SDC4, SDF4, SERINC2, SERINC5, SERPINA3,
SFXN2, SGMS1, SGPP1, SH3BP5, SHISA9, SIAH2, SIPA1L1, SLC11A2, SLC19A2, SLC20A2, SLC25A25, SLC25A29, SLC30A5, SLC35H1, SLC38A2, SLC44A2, SMAD3, SMAP1, SMYD3, SNRK, SNX27, SORT1, SOS1, SOS2, SPG7,
SPINT2, SPOPL, SPTSSB, SRGAP1, SRPK2, SRSF4, SSH2, ST8SIA6, STARD13, STAT3, STK38, STK38L, STX12, STX5, STX6, SUFU, SULT2B1, SUPT3H, SYTL4, TACO1, TAF7, TANC2, TAPBP, TBC1D31, TDG,
TEX14, TFDP2, TGFB1, THEM6, THSD4, TIMP3, TLN1, TMBIM4, TMED10, TMED2, TMEM123, TMEM135, TMEM165, TNRC18, TOP2A, TPM4, TPST1, TRAF3, TRAPPC9, TRIB3, TRIM33, TRPM7, TSEN54, TTC17, TTC6,
TUBD1, TUBGCP4, UBAC2, UBE2D2, UBE2H, UBL4A, UBR1, UBR3, UGDH, UIMC1, UPF1, UQCC1, USP32, USP34, USP9X, UVRAG, VAV3, VMP1, VPS4A, VPS72, VPS8, VTI1A, WAC, WARS1, WIPI1,
WWC1, WWOX, WWP1, XRN1, YIF1B, YME1L1, YTHDF2, YWHAZ, ZBTB4, ZCCHC7, ZDHHC14, ZDHHC17, ZFC3H1, ZMYM4, ZMYM5, ZNF207, ZNF516, ZNF592, ZNF609, ZNF786, ZZEF1

Down-regulated or lower (500):
HIPK2 RNF130 TBC1D14 EIF4G1 LONP2 SYNE2 PCNX2 TMED8 ANO6 NIPSNAP1 NUMA1 VAPB MKLN1 PTPN3 RPL32 GOLGA4 THRAP3 COX6C RPS7 PAPOLA PRRC2C IMMP2L BRD4 MAST4 SBNO1
MGMT SMIM14 SLC7A2 GRB2 PHIP SNX24 NRP1 ZNF217 FARP1 NDUFA13 PRKAG1 SULF2 ATP1A4 NUCKS1 SUMF1 PLK2 GEMIN5 CMYA5 NHERF1 ADAR PRPF40A MYO16 ARB2A FZD6 SLC31A1
PRRC2A ESRP1 TET2 TTF1 ANKRD28 AGAP1 EVL SSH3 PTEN SYTL2 GDI2 CSNK1A1 CSE1L JPT2 TMEM150C CDK6 SET ANKRD11 DICER1 PARN SPATA17 DDX6 BMPR1B USP47 RPL38
SCAF11 HELZ2 HMGN1 NAALADL2 SFPQ STAG2 APBB2 EIF4B BRIP1 LDHA WIPI2 RPL29 CHURC1 RAB31 NUP133 HIPK1 CANX EEF1A1 NHP2 HDGF RPS8 ZZZ3 SHANK2 SARS2 SPCS3
CFDP1 PPP1R12A COG5 NPAS3 ESYT1 PRLR H3-3B RPS2 FMN1 ZSWIM6 ERBIN DCAF11 TBL1X PTPRA TPR TBC1D5 GREB1 MAP3K20 EIF2AK1 INSR NCOA3 RPS20 CHD9 SEPHS2 CCNI
DSPP KMT2A PAPSS2 MGA TAOK1 SMARCC1 DDX5 METTL15 OST4 NALF1 CALM1 NCOA2 TOMM20 ZFP36L2 PIEZO1 ZNF789 NECAB1 PDXK NR2F2 TAX1BP1 ZNRF3 SND1 ERBB3 GON4L THBS1
SMC1A BLTP1 RANBP17 IPO11 USP14 SUPT4H1 SYT1 TFF1 YTHDC1 PLEKHA6 KDM3B KAT6B MAP4K4 RTN4RL1 RERG SIN3A HMGB1 NOL11 CMIP ZNF33A RPS16 COX8A ASH1L KYNU NDUFAF6
ADNP ZNF292 CENPF RPS6 RNASE1 RPRD2 MED13L THUMPD1 SETX IQGAP1 EMSY ITFG1 SLC6A4 KIF3B SEMA3C MRPL13 SLCO3A1 ASPM RPS23 CDC27 SPTLC2 CNNM2 AHNAK AGO2 SPPL3
TBL1XR1 DOCK1 EHBP1 RFX7 SLC4A7 EZH2 POTEF ARID4B FOXRED2 NFATC3 SRRM2 CBFA2T3 APPBP2 CSDE1 PIGL CBX3 TCF7L2 XPO1 RAB6A ARPC2 RALY RPS3 RPL7A KCNK6 PBX1
RPL28 SUPT6H FAM120A MED13 CHD4 NOS1AP MARK3 MYO5A SCAPER EEF2 PSMB7 BDP1 DGKH IGF1R BMP7 PRKCE TPI1 QSER1 UBTF ROCK1 PFN1 FNDC3B MAP3K5 STAT1 PCED1B
USP48 CUEDC1 SYNJ2BP CENPB TAF4 OGA PLEKHM2 TMSB10 RNF149 SIPA1L3 TOP1 LDAH TMSB4X RSL1D1 ZKSCAN1 MAU2 LRIG1 TTC3 CMTM8 GGA2 ZMYND8 RYBP RPL31 GCN1 XIAP
RPS4X HSP90B1 MZT2B KBTBD2 RPL5 PTRH2 QKI RPL19 CABLES1 FLNA SMC4 USP13 RNF216 PARP4 UBE3D ABI1 ERH PCCB ANGEL1 ARNT2 HLTF TIAM1 NEBL OSBPL1A GTF2IRD1
BOD1L1 FBXO11 PPM1E CYRIB UBE3C RPL12 CDV3 RPS25 NIPAL2 ZC3H14 PRC1 SETD2 RPL10A DSCAM CDK13 MTHFD1L PCDH7 TRIP11 CBX5 HSPD1 TEX2 SLC25A24 CUL1 BRK1 HEATR6
RPS18 PRCC RBPMS TPT1 NAA15 SGCG RPL14 FOXP1 THOC7 RPL21 CAMSAP2 MBD4 RB1CC1 ARTN TAF15 PLXNA4 GPBP1 S100A11 RPS6KA3 HMCN1 E2F3 RPL6 REST NFIB MRPS18B
SLC39A6 PLCB4 AREG EVI5 ITGB4 WWC3 NVL HSP90AB1 RNGTT DNPEP ZMYND11 CBFA2T2 ZFYVE16 HIVEP1 CLDN3 NOL10 ATRNL1 ATXN1 ZNF821 RUNX1 MTPN SFMBT2 GAPDH EPC2 CCND1
FTSJ3 UGGT1 PABPC1 METTL2A ITPRID2 EIF5 SON ENO1 HERC1 BPTF RAB14 MTSS1 PRRC2B RPL18 ANP32B ZFHX3 GLG1 STRBP EIF4G2 SPIRE1 TTC7A CDYL GSE1 VAPA FAM120C
YY1 RPL37A BCAS1 CLTC PRKDC SKA2 RBFOX2 BRD10 AMBRA1 GFRA1 LPGAT1 PIP4K2A PHF3 RPL8 ATP5F1E SPAG9 EIF2AK2 APOD POLE CAND1 DYNC1H1 EIF3A KLHL36 UBR5 PRR11
MAML3 SENP6 PPP1R14B ADGRG6 PBX3 LAPTM4A LRIF1 RPS27A BCL2 ATP9A PDIA6 RPL26 ABHD2 WRN VGLL4 JARID2 RPL37 SLC44A1 DKK1 SRGAP2 DENR INPP4B HELLS UBA2 HLCS
RSF1 ANAPC5 EML1 TUBB WIPF1 EIF5AL1 MTDH ACTG1 AP2S1 RAD51C AKAP10 FAU PRKAR2A IARS1 HSP90AA1 SLC9A8 HDLBP FNBP4 SERF2 GNAS REV3L TGOLN2 SIDT1 DCAF7 PPP4R3A
RABL6 RHPN2 RAPGEF1 SEC13 MPHOSPH10 PFKL FAF1 CASP8AP2 COL4A5 TXNIP TBC1D9 BTN3A3 ACBD6 VPS13B HS3ST3A1 TRIM56 OAZ1 SPATS2L MKI67 KLHL20 EPHB4 ATP2A2 NCAPD2 SHTN1 TMEM178B

Gene set: MCF7 SRT2104 10NM 24H
